Organism: Homo sapiens
Source: Enrichr library LINCS L1000 Chem Pert
Set type: genes differentially expressed after treatment with a drug or compound
Resource: https://clue.io/

Up-regulated or higher (145):
ADH1B, ADIRF, ADO, AMFR, APOE, AQP3, ASAH1, BHLHE40, BRD2, CAPG, CAST, CCL18, CCL19, CCL4, CDH11, CDK5R1, CEACAM6, CES1, CFH, CHN2, CITED2, CKAP4, CLC, CLEC11A, CLIC3,
CLNS1A, COL1A2, COL3A1, COL6A1, COMP, CPM, CPVL, CRISP3, CRTAP, CSTA, CTSC, CTSL, CTSV, CXCL8, DDIT4, DPYSL3, EGR1, EGR2, ENC1, ENPP2, ENPP4, EPB41L3, F12, FABP4, FAXDC2,
FBP1, FCER1G, FCGR2A, FLRT2, FOSB, G0S2, GAA, GABARAPL1, GADD45A, GADD45B, GPM6A, GPNMB, GREM1, GSTP1, HOXA5, HSP90B1, ID2, ID4, IDS, IER3, IER5, IFI6, IFITM1, IGFBP3, IGFBP7,
IL7R, INHBA, ISG15, KCTD12, KLF10, KLF4, KRT16, KRT6A, LAGE3, LAMP1, LAMP5, LDHB, LGALS3, LHX2, LRRFIP1, LTBP3, LY75, MAF, MAFB, MAGEA12, MAGEA3, MAGEA6, MAN2B1, MMP12, NAV3,
PCBP2, PDIA3, PDIA5, PER2, PERP, PHLDA1, PHLDA2, PLBD1, PMAIP1, POSTN, PPM1H, PROS1, PRR7, PTCH1, PTPRD, RAB25, S100A2, SCPEP1, SEPTIN8, SERPINE1, SERPINF1, SERPINI1, SFN, SLC39A4, SLC39A8,
SNHG32, SOX4, SRSF6, SUCLG2, SYT1, THBS1, TMEM45A, TPD52, TRIB2, TSC22D3, TTC3, TXNIP, TYROBP, VAT1, VIM, VLDLR, VPS28, WIF1, XIST, ZCCHC24

Down-regulated or lower (86):
- SOX11 (SRY-box transcription factor 11)
- AGPAT5 (1-acylglycerol-3-phosphate O-acyltransferase 5)
- MTUS1 (microtubule associated scaffold protein 1)
- NPTX2 (neuronal pentraxin 2)
- CHEK2 (checkpoint kinase 2)
- TNFRSF1A (TNF receptor superfamily member 1A)
- ASS1 (argininosuccinate synthase 1)
- PROM1 (prominin 1)
- RAE1 (ribonucleic acid export 1)
- LOC100505650
- H1-0 (H1.0 linker histone)
- SLC16A3 (solute carrier family 16 member 3)
- GLRX (glutaredoxin)
- SLC6A8 (solute carrier family 6 member 8)
- BTBD3 (BTB domain containing 3)
- JCHAIN (joining chain of multimeric IgA and IgM)
- ITGA6 (integrin subunit alpha 6)
- CSE1L (chromosome segregation 1 like)
- SMAD1 (SMAD family member 1)
- PXDN (peroxidasin)
- TM4SF1 (transmembrane 4 L six family member 1)
- CDC25A (cell division cycle 25A)
- MAP4K4 (mitogen-activated protein kinase kinase kinase kinase 4)
- CANT1 (calcium activated nucleotidase 1)
- ATP1B1 (ATPase Na+/K+ transporting subunit beta 1)
- XBP1 (X-box binding protein 1)
- TCF7L2 (transcription factor 7 like 2)
- CEBPZ (CCAAT enhancer binding protein zeta)
- MYBPC1 (myosin binding protein C1)
- PLAC8 (placenta associated 8)
- PLCB1 (phospholipase C beta 1)
- IL32 (interleukin 32)
- NRIP1 (nuclear receptor interacting protein 1)
- SERPINB9 (serpin family B member 9)
- PAPOLA (poly(A) polymerase alpha)
- NUP54 (nucleoporin 54)
- LRPPRC (leucine rich pentatricopeptide repeat containing)
- EZH2 (enhancer of zeste 2 polycomb repressive complex 2 subunit)
- FABP7 (fatty acid binding protein 7)
- INPP5D (inositol polyphosphate-5-phosphatase D)
- TOP2A (DNA topoisomerase II alpha)
- NRCAM (neuronal cell adhesion molecule)
- ERBB2 (erb-b2 receptor tyrosine kinase 2)
- TIMM9 (translocase of inner mitochondrial membrane 9)
- PTPRE (protein tyrosine phosphatase receptor type E)
- NOC3L (NOC3 like DNA replication regulator)
- MRPL12 (mitochondrial ribosomal protein L12)
- CCND1 (cyclin D1)
- IGFBP4 (insulin like growth factor binding protein 4)
- ZEB1 (zinc finger E-box binding homeobox 1)
- ACD (ACD shelterin complex subunit and telomerase recruitment factor)
- TLE1 (TLE family member 1, transcriptional corepressor)
- NXN (nucleoredoxin)
- DUOX2 (dual oxidase 2)
- PCNA (proliferating cell nuclear antigen)
- AKR1B10 (aldo-keto reductase family 1 member B10)
- CLTC (clathrin heavy chain)
- CD200 (CD200 molecule)
- KHDRBS3 (KH RNA binding domain containing, signal transduction associated 3)
- UBE3C (ubiquitin protein ligase E3C)
- G3BP2 (G3BP stress granule assembly factor 2)
- PSMD3 (proteasome 26S subunit, non-ATPase 3)
- YWHAE (tyrosine 3-monooxygenase/tryptophan 5-monooxygenase activation protein epsilon)
- EFR3A (EFR3 homolog A)
- F2RL1 (F2R like trypsin receptor 1)
- NDUFV2 (NADH:ubiquinone oxidoreductase core subunit V2)
- TNS3 (tensin 3)
- SDAD1 (SDA1 domain containing 1)
- CD24 (CD24 molecule)
- DCPH1 (damage control phosphatase 1)
- PPP2R3C (protein phosphatase 2 regulatory subunit B''gamma)
- PSMC6 (proteasome 26S subunit, ATPase 6)
- RBPMS (RNA binding protein, mRNA processing factor)
- CCNA2 (cyclin A2)
- DCK (deoxycytidine kinase)
- PACSIN2 (protein kinase C and casein kinase substrate in neurons 2)
- DPYSL2 (dihydropyrimidinase like 2)
- SNX7 (sorting nexin 7)
- USP22 (ubiquitin specific peptidase 22)
- ANGPT1 (angiopoietin 1)
- USO1 (USO1 vesicle transport factor)
- SPTAN1 (spectrin alpha, non-erythrocytic 1)
- RPS6KA1 (ribosomal protein S6 kinase A1)
- CRYBG1 (crystallin beta-gamma domain containing 1)
- CCNB2 (cyclin B2)
- SGCE (sarcoglycan epsilon)

Set: LJP006 HEPG2 24H-linifanib-10
